Organism: Homo sapiens
Source: Harmonizome dataset Tahoe Therapeutics Tahoe 100M Perturbation Atlas
Set type: drug perturbation
Association: gene-drug perturbation associations by differential expression of gene following drug perturbation
Measurement: gene expression by RNA-seq

Increased expression (100):
HSP90AB1 HSPA5 HNRNPA2B1 PEG10 EEF1A1 PABPC1 PTMA TMSB4X THBS1 FNDC3B ZFAND3 HNRNPU TOP2A CENPF RBM39 ZNF292 TRIO SF3B1 NCKAP1 SUPT5H YES1 HMGB2 MACF1 MYH9 TSC22D2
CALR STRN3 XPO1 PRKDC RTN4 MARCHF6 H1-0 ITGB1 DSCAM YWHAE PICALM CALM2 ARL6IP1 RERE SLC38A2 DST NPM1 ACSL3 RAD21 MYL6 PUM1 CSDE1 KDM3A ADAM9 RAI1
BCLAF1 FAT1 EMP1 RPL3 RPL4 PPP2R5E NFKBIA PRELID2 COL5A2 ERBB4 TPX2 OGA PSMD14 SPTBN1 HSPD1 G2E3 RHEB HNRNPM ANXA1 NFIA ECT2 SMCHD1 YBX1 GOLGA4 SMG7
LAMC1 CCT5 THOC2 CANX CENPE CKAP2 PDIA6 ACTN4 MKI67 JMJD1C PLPP1 ATG5 DYRK1A APP SEPTIN7 DNAJC5 NUP58 CCNL1 CKAP5 BZW1 EIF4G2 HNRNPH3 HNRNPK RPN2 ZFR

Decreased expression (100):
CDH6 CADM2 IMMP2L PCDH9 COL11A1 GAPDH TMSB10 CDH19 RASAL2 VIM HCN1 BACH2 RBMS3 CTNNA3 CTNNA2 GNAS RPLP1 SEMA3A FOXP2 SLIT2 RPL35A FST RPS16 SEMA3C ISG15
APOE MDK FBXL17 BMPR2 HS3ST5 HS6ST2 PCLO GREB1L RAD51B HSPB1 RPL23 LOC102724023 FTL LRRC4C MT2A RPS8 RPL37A SIPA1L1 ZC3H12B AKT3 P4HB RPL30 LHFPL6 ROBO1 EGLN3
RPS25 STAT3 NRIP1 MEIS2 SOS1 SCFD1 ADGRL2 RPL26 SEMA3D FSCN1 SOX5 RPLP0 RPL31 FN1 ARLN ROBO2 UBAP2 ZFHX4 CSRNP3 RPS19 RPS6 PLEKHA5 HMGA2 GCC2 FOXO1
AGAP1 LUZP2 RPS15 CHD9 CNRIP1 PALLD ACACA RPS27A ZFYVE16 ANK2 SNX6 NFE2L2 RCOR1 CYB5R3 CNTN6 DNAH11 SPINT2 RPL34 RPL11 AHI1 MAML2 PCDH7 DNAJC9 SIK2 PBRM1

Set: Fenofibrate_NCI-H661
Fenofibrate perturbation in NCI-H661 cell line (Tahoe Therapeutics)
